Organism: Homo sapiens
Source: Harmonizome dataset Carcinogenome Chemical Perturbation Carcinogenicity Signatures
Set type: small molecule perturbation
Association: gene-small molecule perturbation associations by differential expression of gene following small molecule perturbation
Measurement: gene expression by L1000 assay

Increased expression (1000):
DFFA, PAF1, H2BC21, TIMP2, MAPKAPK5, MYL9, ZNF586, UBQLN2, TGFB3, WDR7, CIAO3, DNMT3A, TERT, PPP1R13B, ARID5B, TICAM1, ZNF232, ZNF415, INA, DUSP21, MOCS1, PTGS2, PHKG2, CCL7, EMC10,
FGFR4, RASL10A, FSCN2, JCAD, EGF, CELA2B, ARMCX4, GPRC5D, ANGPTL2, SYN1, CAPN11, FOXH1, GHSR, TRIB1, NHLH1, SCN3A, PRSS50, FGF22, CAB39L, ZFPM2, SEMA6B, ACVR2B, SLC8A2, TRHR, APOBR,
ICAM5, KISS1, NFKBIE, CERK, ETS1, TREML2, ZNF682, TMEM143, CCDC71, SYP, IFNAR1, IFNW1, PMAIP1, NGRN, C5, TDRD12, FSD1, WRNIP1, ZNF154, COL8A2, LINC02210-CRHR1, ITFG1, ZNF235, ZNF345, EMILIN2,
FGF23, CLDN14, PPIL6, BMP10, GCNT4, KRT83, PLA2G2F, NALF1, PPOX, APOL5, CADM1, VAMP1, ASPN, EPHB1, FBXO41, BEST2, NPY4R2, NEUROG3, MMP2, CABP1, OR2H1, OR10J1, NEUROG2, ZNF701, MTMR10,
SMIM40, DYRK3, CCDC177, OR2C1, TULP2, ZNF225, PPEF1, KIF26B, TAS2R3, WNT6, TMEM223, PCDHGA11, ZNF549, GNAT1, PTGIR, CCL2, G6PC2, CXCL2, SLC9A3, PTPRN, CRYBA4, ZNF440, PRAMEF13, ANO2, CCR8,
THPO, H2BC17, FUT1, RFX3, GRIK4, ZNF821, NXPH4, PPFIA2, P2RY4, TRIM46, CHRNA3, AIPL1, SOCS2, PDE1B, NACAD, PCDHB8, TRIM45, PRDM9, ETV3, RAB21, RNF25, ARMCX5-GPRASP2, GRIN2A, ACR, TCP10L,
MAGEL2, NOTCH4, CDIP1, VENTX, WASHC5, GCG, GPATCH2L, AANAT, WNT3, OR11A1, GPR50, PDE12, GHRH, TREH, FSHR, OR10H3, KCNE2, CHD6, NTN3, OPN1MW3, CACNA1E, NPVF, SSTR4, MCHR1, RNF122,
PLA2G7, MAP4K2, SCN3B, PACS1, MMP27, LRIG2, DLX5, HTR1E, CHN1, GPR132, CD101, AGTR2, H1-2, DNAH17, TACR2, CAMKV, SAMD4B, CPSF4, EMX1, SLC18A3, SLC5A2, CACNA1C, CHST5, ZBTB39, TEX13A,
KLF13, TRO, PRAMEF10, FFAR3, GNG13, LUZP4, PRLR, LHX3, CA7, TACR3, HTR3B, DIPK2B, SRY, SYN2, GRPR, LMAN1L, TAF1C, DOT1L, ACTL6B, PARD6A, CBFA2T2, GUCY2F, GJA3, PTK2B, HOXD12,
GRAP2, PROP1, CACNG2, HROB, OR12D3, ACTL8, H2BC3, MGAM2, ADAM11, TEX12, CNGB1, EFCC1, RAI14, ATP8B3, ZFR2, CETN1, MIMS2, RING1, PCDHB1, HNRNPC, IFT54, CYP26A1, AVPR2, PIK3CA, LRRC2,
GDAP1, SIGLEC9, GPR75, PRKG1, RAPGEF1, KRTAP2-3, SUPV3L1, CDX4, ZNF423, OR1E1, GAGE8, BSN, ARID3A, OCM2, PLAAT2, PKDREJ, PLEKHH3, ATOH1, CIBAR1, PDE6A, PTPN7, LRRC15, ERBB4, HOXA3, POU6F2,
DNAH2, ZBTB3, DNASE1, SCN9A, SPIN2A, TP73, SLC1A6, E4F1, STXBP5L, HAPLN2, SLC7A4, FOS, CXCL3, GAGE1, PMFBP1, FCHO1, SCN8A, KCNA10, PLEKHO1, ZXDA, GPR21, SOX1, GNGT2, PDE6B, LRRC32,
GPR68, PRAMEF12, CDK3, KMT2D, MTFR1, HCN4, HLX, XCR1, EFHD1, CA4, VTCN1, ZNF500, RDH16, FGF5, ZNG1A, CHRM5, ADAMTS12, PCDHA2, EFNA2, PCDHGA9, TRPC6, PPM1E, GLT8D2, USB1, SSTR3,
DOC2B, CYSLTR2, FGFR2, KCND1, HOXB8, NFATC4, TNFRSF11A, GRK1, MRLN, RIMS3, PTTG2, NR5A1, DRP2, CLDN17, DGKQ, ZNF221, OTOR, THRB, GSDMB, NRDE2, GPR63, PACC1, JPH3, BARX1, REC8,
CDH22, ALX4, UPK2, STON1, AICDA, FAM163A, OR1A2, MAGEC3, SNAI1, GPR176, ZXDB, OMP, LOC102725023, TSNAXIP1, ZNF550, SCN4A, CCRL2, RUBCN, CCL3L3, ITIH1, TAC3, NPBWR2, SLC9A2, TRPV5, ESS2,
GUCA2B, ARSA, GTPBP10, ENTREP2, POU4F3, NEU3, TLX2, OVOL3, CYSLTR1, GPR15, CRX, KCNB1, RBPJL, INHBC, ACVRL1, BDKRB1, THBS3, GRB7, NMBR, GJA9, RUNDC3A, CACNG3, CPLX3, GDPD3, ZNF471,
TRHDE, CPAMD8, FGF18, SPANXB1, RAP1GAP, PTGDR2, COL11A1, CHRM2, EGLN3, PAX1, CSRNP3, PITPNM3, H3C7, UCP1, SIRT4, FETUB, B3GALT1, FBXW10B, PCDHA10, ZNF257, ZKSCAN3, SLC1A7, VPS16, TBX5, TBXA2R,
LINC02854, TNF, CEP41, IMPG2, CSDC2, WNT11, INSRR, H4C7, KCNC4, BRME1, PDHA2, DIPK1A, ST8SIA2, KCNH6, MMP13, APBB3, TEX15, VWA7, MLLT1, PSORS1C1, SCNN1D, GFM1, KLHL1, PRSS16, GFRA4,
SARM1, PAX4, ZNF407, GNAT2, OR3A1, PRDM14, MTNR1A, TAAR2, SCN2A, CDON, ERN1, OPRD1, VSX1, CA5B, PHF13, HSD17B6, POLI, FAM110B, CDH9, ZNF589, KCNN3, NTNG2, LRRK1, PLCL1, ZNF74,
LATS1, COMP, SLC6A7, USP27X, RTN2, RGCC, STEEP1, KCNA1, AMELX, IRGQ, VPS50, EGFL6, NMUR1, EPS8L3, KIAA1614, A4GNT, GUCA2A, TRPA1, CBLIF, TRPM2, CNPY3-GNMT, ABCD2, GPR25, LPA, LCN1,
CNTN2, RAG2, SALL2, CLIP3, KERA, FRMPD4, MC5R, ARPIN-AP3S2, ANXA9, NOPCHAP1, GNL1, RAB43, PDE6H, ADCYAP1, ACVR2A, PTPRT, ARL4C, CCKAR, MOGAT3, CCDC121, PRH1-TAS2R14, CHAC1, BTG4, EML1, RUNX1T1,
OR2W1, CRYBB1, KCNK13, AVPR1A, RPS6KA6, GPRIN1, SNX13, GNB3, PTPRR, TTC21B, LOC107987479, RNASE12, FAABTP, SLC28A3, TAF5, SERPINI2, PRKACG, HOXC5, HSFX2, DGKI, FEZF2, PLPPR4, ZBTB17, ANGPTL8, RAD21L1,
TAF6L, ADAMTS13, GPR32, PRMT7, ANKS1B, KLK1, HDAC5, MEF2C, PLSCR2, CHRNA10, GPLD1, HAND2, H2BC11, CRB1, AQP8, FOXD3, PDZD7, AP3B2, SRF, ASGR2, HOXB1, KCNJ9, ARHGAP44, SYT5, AGAP2,
MYO3A, FBXL12, HLA-DRA, PRRG3, RIMS1, EXOC6B, SOX21, MAPK12, ADCYAP1R1, HTR1B, KATNIP, KCNJ5, ZNF80, DBF4B, H2BC15, GATA2, ELAVL4, DBH, PRKCE, VIPR1, GSC2, ZNF93, ASIC4, OMD, IFNA8,
KDM6B, SMUG1, CCT8L2, NXPH3, ADAMTS2, CRLF2, HSPB3, CIRSR, MILR1, STMN2, IRF9, ICAM1, P2RX3, GABRA4, HSF4, CLTCL1, GRIN2B, PPP1R16B, GNRH1, LGALS13, HABP2, APOE, THEMIS2, GABRG3, NRXN3,
TAS2R13, MED9, LIN37, ITIH4, SYNPO2, TULP1, PHAF1, PHOX2B, PRMT8, KALRN, S1PR2, INPP5K, TEK, EPHA3, HIC2, DAGLA, RUSC2, SLC2A4, ALAS1, S1PR5, RAVER2, SIK2, MC3R, TAS2R1, USP29,
CBX7, GRIP2, HHLA1, CYP17A1, KCNIP2, COQ8B, SOX14, SHH, PID1, C3AR1, BACH2, CCDC33, DAO, OR1G1, LRIT1, DNAJC28, CDKL1, FLT1, P2RX6, CDH12, SLC18A1, CABP5, LBX1, OR2S2, SOX2,
BMP4, KCNMB4, BRSK2, TAB1, RCVRN, NHLH2, VPS33A, CCDC40, RIPK1, GJA5, HAO1, IDO1, COLEC10, DGKB, AP4E1, CAMK4, LMX1B, B3GALT4, ZNF85, HTR6, SCRT1, MYO15A, KIF24, ARHGAP28, MLNR,
RCBTB2, SLC39A2, SLC52A1, POU3F3, DNAI4, GLRA3, MAST3, MAGEB3, OSGEP, PALM, ADGRB2, JAK3, TDRKH, DNAH6, GCM2, PROZ, KCNJ4, CAPN9, RNF17, OR2J3, LAP3, UBE2L6, ARHGEF15, IL25, GALR2,
TBX6, IL1B, PDE5A, INSL5, MYO16, NDRG4, MEF2B, AIFM2, MMAB, BDH1, RIC3, PLA2G4A, PITX3, ZNF75D, ZNF81, ADGB, IFNA5, NPAP1, OR2B6, CHP2, TNP2, CCL24, SPRED2, PREX2, PPARGC1B,
KCNQ2, CAMTA2, MTSS2, PNLIPRP1, OXT, ZNF749, CYB5R5, CDK11A, SIGLEC8, EIF2B4, CHRNB4, C8G, ROBO3, OR10H2, FAM246A, FAM135A, FOXL1, RFPL1, TPO, UNC13A, ABCA1, TSHR, GALR3, PGK2, LUC7L,
SPI1, OR2F1, CELF3, IL12RB1, ZNF222, RAB15, PODNL1, SNCB, CHST4, RBM41, SLC34A1, PDE6C, TRIM15, TAS2R16, PSG11, DRD3, GPRASP1, RFNG, ARHGEF4, TPH1, FBXL8, ADRB1, KLC3, ABCD1, FBLN2,
MAU2, FRMPD1, IL1R1, DLGAP2, SORCS3, FLRT1, BUB1B, ZG16, CALCR, ABHD8, ARHGEF2, POM121L2, FZD1, SSX1, KLK15, NOX3, SSTR1, ZNF688, TRNAU1AP, TMEM8B, JHY, STX4, OR3A3, H2AP, VHL,
NTRK1, HIC1, PSPN, MS4A2, BMP8A, DHX16, SIGLEC6, LOC107985101, TLL1, CSF3, KRT32, PBOV1, RGL2, MYRF, OR2B2, POU2F3, PDIA2, TSSK2, LFNG, IQSEC2, ANKRD37, TSSK1B, SIX6, IMPG1, TJAP1,
TRPC7, USH2A, PAGE1, TENT4A, LIN28A, TLL2, MASP1, ATF3, ADORA2A, NPFFR1, SLC30A4, ST8SIA3, CNTN5, MPPED1, LOC124906280, DLX2, GPR173, ADAMTS5, GLI2, SPATA31A3, MZB1, ZNF180, TRAPPC6A, ACADS, DUSP8,
BLK, H2AC11, GRK3, TSPAN2, SLC26A1, DRD1, SNAP29, TIGD6, PHEX, GNRHR, TOM1L2, HTR1A, OR2J2, MSI1, RIPPLY3, BET1L, RTL8A, IKZF3, NPHP1, EPB41L5, ZNF343, TEF, GRM5, EFR3B, ZIM2,
RGL4, ATPAF2, SBDS, ARHGEF38, CCDC87, MAGEA8, TTC39A, CACNA1G, PLEKHA6, ITGB1BP2, PPP1R14D, OR7A10, CARD14, CDKL5, RSPH6A, GSTM2, RASAL1, CSPP1, IGFBP5, NEUROD2, GPR3, SHC3, ZNF674, FGF7, CPLANE2,
CCL15, THAP9, ID2, SULF1, SLC6A16, ITGA1, SLC4A5, LOC102723996, PSKH1, HRK, CASS4, OR3A2, CD74, HCRTR1, BMP3, SEMA7A, CABP2, NPFF, CLK3, ATP1A3, CCL11, RASL11B, GRIA1, NIT1, PCDH12,
CRYGA, ZNF250, MAGIX, FUT9, GPR85, TTC22, ADRA1B, NFKBIL1, MMP24, GRIA4, CNGA1, TPSD1, BMP15, PRKCG, ZBTB48, KCNC1, ADCY10, PDGFRB, CLCN2, ZNF331, RUBCNL, PKD2L2, GLRA1, ANKRD46, SOX18,
TBX1, TMPRSS5, IFNA2, ZFTA, LGALS12, CD200R1, SYNGR4, ADCY2, GABRD, PELI1, UPK1A, TRAPPC14, CSRNP2, RLBP1, TRPC5, SPAM1, EVI2A, MMP15, PKD1, VN1R1, GJA8, ESM1, IFNA1, NOVA2, LAMB4

Decreased expression (1000):
DDIT4, PSMG1, UBE3C, UQCR10, CD81, TIMM9, ASCC3, MSMO1, CDC20, SDHB, ANXA7, INPP4B, ANXA2, MSN, MNAT1, BACE2, ANXA3, PCBD1, CRTAP, TM9SF2, C1QBP, NIT2, SLC35F2, PYGL, S100A6,
CCNB2, EBNA1BP2, PGM1, DCTD, SLIRP, NCK2, NME4, PUF60, IARS2, KRT14, OAT, HMGCS1, MRPL3, ADI1, PCDHB16, YTHDF2, HSPA8, MRPS16, CDK7, EPRS1, HSD17B10, CNIH1, MRPL12, STUB1, JPT1,
MPZL1, MYC, LBR, FDFT1, RPN1, NHP2, HDAC2, IBTK, COTL1, BLVRA, ACOT9, EDF1, ELOVL6, RPL36, MGST2, FABP5, ABCE1, COPZ1, MRPS7, MRPS33, SH3D19, NPR2, CD58, AFG3L2, GTF2E2,
CD320, LRPAP1, NIPSNAP1, CLTC, PPA2, SNX6, PSME1, MICU2, B4GAT1, SSBP1, LYPLA1, SEMA4D, CAB39, SNX24, CD151, IARS1, TM9SF3, GRSF1, FPGS, C2CD5, GALE, SRPRB, PFKP, CLOCK, NPC2,
RAI1, DLGAP5, COQ2, GTF2H5, TAC4, TARBP1, TFB1M, MRPL23, RPL36AL, MEMO1, LPGAT1, XPO1, CDKN3, MRPL33, GLOD4, TIMM13, PPP1R14B, BAG3, GMDS, MRPS2, UBB, CAPNS1, SERPINB6, PRDX4, XPO6,
NCOA4, SEC16A, CDK4, RPA3, TSEN2, NDUFA3, MRPL19, PMPCA, CTPS1, ACTG1, KIF14, DCK, ARL6IP5, COL4A2, TSPAN3, IGF2BP2, ODAM, PPP2R2A, RDH11, UQCRQ, ECHS1, UBE2E1, RWDD1, IFITM2, AURKA,
GSTP1, PCMT1, COX6B1, TGFBR2, RPS15A, SACS, TCEAL4, RPS27, PSMD8, NEDD8, SUMF2, LSM4, RTRAF, TMCO1, S100A11, GYS1, RPL12, POLR3K, GCSH, BUD23, NPM1, CCT6A, ATP5F1A, RPLP1, OXSM,
SLC25A46, SELENOW, COQ3, CHEK2, DECR1, LOC112694756, TMED3, WDR1, TFB2M, CCT4, IDI1, ATP5IF1, RPL35, PEBP1, TACC3, LDHD, NDUFA1, TSPAN4, SEC61A1, GLB1, MDH1, RPS27L, MRPL42, AXIN1, DHCR7,
STOM, RPS4X, MRPS35, SLC41A3, RCN1, HNRNPA2B1, COX17, SERPINB1, FKBP3, TOP2B, PSMA3, RPS10, TSPO, NME1, HNRNPK, RPL27, CST3, S100A4, NDUFB1, SET, BST2, BCL7B, SLC16A4, DHRS7, UQCRH,
SLC22A5, TMX1, PCNA, RPS13, HSD17B12, CUEDC2, CMC2, MKRN2, RPS27A, OLA1, NLRP2B, RNF4, HARS1, ANO10, COASY, RPL30, PPARG, NME2, LGALS3BP, RPS19, KIF20A, MTIF2, SLK, ICAM3, PSMB7,
NIPSNAP2, CSTF3, ATP5MC3, TXNDC9, HOXA10, SELL, YARS1, OXA1L, TSPYL1, ATP6V0E1, RPS11, GRWD1, SNRPD2, FBXL4, GALNT11, RPL9, TKT, PHF2, ENOPH1, TMEM109, TMEM147, ANP32B, TUFM, RAN, SNAPC1,
RPL26L1, PARP4, SLC39A4, TMSB4X, RUVBL2, ERH, PTER, RHOT1, CCT7, COXFA4, RPS15, TMSB10, STOML2, RPL23A, TSPAN14, TPD52L1, RPL21, APOO, HSDL2, PLS1, ATP5MF, ASAH1, ARL10, APPL1, NDUFB2,
SEC11A, SRRD, DARS1, FSTL3, G6PC3, WDR43, JADE1, RPLP0, ACY1, RPL7, RPL41, RPL7A, NDUFC1, TOP2A, NUP43, PTPN12, MRFAP1L1, NNT, UROS, HAX1, EEF1A1, EIF4EBP1, DCPS, WDR83OS, COL4A1,
DNAJC15, SPCS1, PFAS, CARS2, IMPDH2, FRG1, PRMT1, RPS7, CDC25B, INTS13, C1GALT1C1, RPS17, LRRC59, RPS2, BTN3A2, XPNPEP1, YIF1A, RPL32, RBM23, RPS12, MRPL58, ACSL1, MARCHF7, TEFM, SNRPG,
PAFAH1B3, SLCO1B3, SKP1, PMF1-BGLAP, CTSW, RNASE7, RPL13A, PROS1, ZNF185, BZW1, RPL34, TMEM50A, SNRPE, RPS18, MAGED1, ESD, SULT2B1, ACP6, ALDH9A1, CHCHD3, LRBA, ALG5, SPTLC1, VDAC1, ATP5PD,
GRPEL1, IPO5, ATP5MC1, MRPL17, RPS3A, ATP5MJ, DDX5, TRIM44, YME1L1, G3BP1, POLR2F, DSG2, RPS29, RPL37, ORMDL2, PCCB, ALDH3A1, AIMP2, SIX1, PRNP, EIF3B, HDAC1, CHPT1, ARPC1A, ZMYM2,
COX7C, RSAD1, SPG21, CCT3, ALDH18A1, MTHFD2, CBR3, DCTN3, SRP72, RPL11, VPS26A, FBXL5, PPP1CA, PHB1, PARP1, SNRPF, ELAVL1, TCN1, COX5A, HINT1, CYTL1, CHMP6, RAD23B, RUVBL1, CAPN7,
TNFRSF10B, EHBP1, SLC19A2, DDB2, MAP3K4, SELENOF, HNRNPDL, CD59, LDHA, AIMP1, RPS23, RPL39, VAT1, TCERG1, TMEM87A, SPINT2, SNUPN, POTEF, DYNLL1, PALS1, TSKU, HSPE1, CLIP4, FASTKD3, ZBTB11,
CALM2, ACSL3, TRIM28, ENDOG, PPIA, CAP1, RYK, RTCB, SCYL3, POLR2L, GALNT15, IPO7, INPP1, LY6E, EVL, COX7B, SYNE2, IMPDH1, RPS25, BLMH, SF3A1, HDDC2, SLC30A9, ATRAID, DENR,
DAZAP1, ABCC4, MCM9, XYLT2, MIA, GPD1L, COX7A2, COA3, HADH, COMMD10, DDX46, HSD17B11, TARS1, TMEM258, ZNHIT3, ANKRD17, URM1, CPVL, FLOT2, EMID1, FXYD5, EXOSC8, CNPY2, RBM3, BCLAF1,
NR1D2, NELFB, CDCA4, HEATR3, ERAL1, PRDX1, GTF3A, TOMM6, PRKAG1, NUBPL, UBE2C, TBCA, KIAA0586, ISCA1, AKT1, MTHFD1, SEC61G, GOLM1, GIN1, ARHGAP10, ATP6V1G1, CSE1L, PRMT5, SSNA1, ZDHHC24,
HNRNPR, SRSF3, TMEM11, ARL6IP1, RPL27A, CLNS1A, NDUFB6, CLPX, BMAL2, RPL18, CDC123, ANP32E, RPL6, PPA1, RPS6, SAMM50, RHOA, ZNF207, GNG12, CNDP2, MCUR1, FOXC1, RNF103-CHMP3, EAPP, PRKCH,
SF3B5, NMI, PHB2, B2M, RGS2, TIPARP, ATP5PO, CAPZA2, BTBD1, ATP5ME, NAT10, LTBR, FER, PTBP1, EPB41L2, ADGRE5, RBKS, THOC7, NPY1R, DNAJC1, COMMD1, UAP1, NACC2, CKAP5, KAT7,
ANAPC1, TECR, PPP4R1, PSPC1, AP2S1, COMMD3-BMI1, SOAT1, SNX5, JARID2, NDUFB3, MYL12B, KDM1A, CRYL1, GAPVD1, RPS6KA3, C1GALT1, TPT1, NOP16, SRPX, HACD2, EIF3I, SUB1, RPL4, ATP5F1C, CCNA2,
RSL24D1, LAMC1, LSM3, DNAJB1, LSM7, HERC6, POLR2G, SERPINE2, RBMX, RPS26, SDHC, UBC, INSIG1, TOM1L1, RNF220, ZNF274, CKS2, RPRD2, SNX17, CDK2AP1, TMEM33, ADRB2, HMGN1, WDR12, SLC27A5,
NEK7, DUS1L, CBX3, HADHA, TTC19, POLDIP2, PITRM1, LOC128966597, AK4, ETFB, GGNBP2, APRT, NUSAP1, MZT2B, TRIM16, GCA, ATP5F1D, RPL22, PBK, DECR2, CMTM6, NDUFS8, ENTR1, UQCC1, S100A2,
IQGAP2, TRAPPC3, TRIP6, SERBP1, GAPDH, PPP2R3C, PHGDH, MRPS15, PDHB, PTPN20, USP8, PDCD6IP, RNPS1, WAPL, CTTN, GTF2A2, ZNF146, PUM2, DYNLT3, ATP5PF, COMMD8, RBM14-RBM4, SLTM, RPP30, NSA2,
BMS1, HNRNPAB, SEC23A, ITGB3BP, TCTA, TRMT5, SGPL1, ITGAE, CDCA3, ACOD1, AP5M1, CCNI, MCTS1, COPB1, LARS1, PEX3, UIMC1, TALDO1, BCAS3, CMPK1, SRMS, TIMM23, KIFBP, IFITM3, RPS8,
GRB14, U2SURP, NOTCH2, PRPS2, IMMT, FIS1, FAM216A, EIF4E, TOMM70, GYG1, UBAP1, THYN1, SRP9, MAP4K4, MUC7, NPM3, PUS1, ATP1A4, ARGLU1, ALG8, HLA-DRB4, PPP1R26, LARP4, IGFBP7, TMBIM6,
MTMR6, LYRM4, SUCLG2, SCAF8, PTMA, TMOD3, ALG9, PRMT3, SIGMAR1, SLC35B1, RPS16, SNRNP25, HSD17B7, POLR3D, BAZ2B, NDUFS4, XRCC5, SYPL1, SLC25A2, IL18, GFUS, PHC2, NDUFS5, LAMTOR2, USP14,
TM4SF1, PDSS2, SSR2, PRKAR1A, MYDGF, PTGES, SLC38A6, LACTB2, HMGB1, STX10, IFRD2, HAUS4, CKAP2, JPT2, RNPEP, SIAH2, ANAPC15, LRRC20, TMEM267, WWTR1, SRSF2, SKIC8, EXD2, CHMP4B, DDX54,
UTP20, ADH5, GPX3, NDUFA7, RPS24, MYCBP2, HMG20B, KRT10, TMED10, MTDH, SNRPD3, DCBLD2, ACTR10, MED4, MED28, MRPS30, CCNG1, AKAP11, ALDH1A3, PEF1, ZMYND11, H2AZ1, PDGFC, EPHB2, BHLHE40,
COX6C, UQCRC1, ATOX1, CTAGE8, MBIP, SLC25A36, TAF15, DMAC2L, NFU1, ADO, CPPED1, STAT3, CTSC, COX10, ZNF189, CENPA, ASAP1, AK1, PHF11, TASP1, ZZZ3, GTPBP8, JTB, HOXC6, POLE2,
TOMM20, ACTN1, PTDSS1, DNM1L, PSMB6, REV3L, UQCRC2, FTL, LDLRAP1, UGCG, EIF4EBP3, NR2F2, HSPA4L, TBC1D4, GSTK1, RPL17-C18orf32, FLNB, PES1, RPS21, PCTP, DAG1, EIF4B, PYCR1, ATP5F1E, COMMD3,
AP2B1, LDHB, METTL9, SSR1, ZBTB24, UQCR11, SEC13, PIAS3, DIAPH1, PIR, HSPB1, PLAC8, SMYD5, RPS6KA1, LTF, NDUFA10, FXN, PSMD14, ANAPC10, RPL14, PSMA4, TUBB6, GNG10, DERA, EIF3D,
ARF4, CLPB, SLC29A2, ECD, ADSL, DLAT, GPN1, CCNB1IP1, MGLL, NOL8, ADGRG2, DYNC1H1, AGPAT5, PPIC, ENO1, CASC3, BLCAP, SLC27A2, TNFRSF12A, APEH, USF2, NDUFA8, CTR9, SNX3, POMP,
MAD2L1, DNAJC9, SPDL1, VTA1, RABAC1, TRIM32, SH3BGRL3, FHL2, EZH2, IRX5, MUL1, LOC124907782, CDC42SE1, IMPA2, TTC1, MAK16, MAPK13, RAB4A, PPIE, HPRT1, KCTD3, FAM222B, MPC1, LAPTM4B, PRDX5,
ATP5F1B, NAA15, CHL1, TLE1, CCNC, RBBP4, CANX, S100P, DOLK, OAZ1, BCL11B, CD164, UQCRFS1, ARL5A, PPIH, UBP1, ALG6, PPP1R8, TRMT112, PLGRKT, MTPAP, S100A9, KLF2, FAM111A, FAU,
DPH2, TRIP12, NUP54, TMEM106B, TSNAX, SAV1, DTYMK, VPS28, METRN, POLA2, RACGAP1, CD47, LANCL2, UBE2M, GOLGA4, UBE2V2, SLC39A6, MSL2, CUTC, NOAZFP, CHST11, GALNT2, RAB22A, LRIG1, INTS12,
ECPAS, SLC25A5, ZMAT3, CAVIN2, TRIM6-TRIM34, TBC1D3G, CYP51A1, POLR1A, BCR, KPNB1, CSTF1, MGST3, TIPIN, NAA35, PLK1, TMEM165, NUP205, PIMREG, AKR1B1, REPIN1, TMEM43, COLGALT1, UBE2NL, RMI1, HMMR

Gene set: CRCGN017_MCF10A.TP53.M_24H:N16
mitomycin c 98.61 um perturbation at 24 h in MCF10A.TP53.M (Carcinogenome)
